LJP006 MCF10A 3H-GSK-1904529A-10
Homo sapiens, Enrichr library LINCS L1000 Chem Pert

Set type: genes differentially expressed after treatment with a drug or compound
Resource: https://clue.io/

Up-regulated or higher (37):
- TNFSF10 (TNF superfamily member 10)
- THBS1 (thrombospondin 1)
- SDC2 (syndecan 2)
- PLXNC1 (plexin C1)
- HERPUD1 (homocysteine inducible ER protein with ubiquitin like domain 1)
- SPAG6 (sperm associated antigen 6)
- CDKN1B (cyclin dependent kinase inhibitor 1B)
- VNN1 (vanin 1)
- ABCC5 (ATP binding cassette subfamily C member 5)
- TMT1A (thiol methyltransferase 1A)
- RBPMS (RNA binding protein, mRNA processing factor)
- VCAN (versican)
- FABP4 (fatty acid binding protein 4)
- VGLL4 (vestigial like family member 4)
- DNAJB2 (DnaJ heat shock protein family (Hsp40) member B2)
- TFPI (tissue factor pathway inhibitor)
- CD163 (CD163 molecule)
- FCGBP (Fc gamma binding protein)
- PTK2 (protein tyrosine kinase 2)
- CLEC2B (C-type lectin domain family 2 member B)
- VAV3 (vav guanine nucleotide exchange factor 3)
- HOXC6 (homeobox C6)
- MDFIC (MyoD family inhibitor domain containing)
- CD93 (CD93 molecule)
- DUSP1 (dual specificity phosphatase 1)
- TSC22D3 (TSC22 domain family member 3)
- RAB31 (RAB31, member RAS oncogene family)
- CD44 (CD44 molecule (IN blood group))
- HLA-DPA1 (major histocompatibility complex, class II, DP alpha 1)
- TCN1 (transcobalamin 1)
- MFAP5 (microfibril associated protein 5)
- PROM1 (prominin 1)
- CXCL12 (C-X-C motif chemokine ligand 12)
- TUBA1A (tubulin alpha 1a)
- SELENOP (selenoprotein P)
- STIMATE (STIM activating enhancer)
- HLA-DPB1 (major histocompatibility complex, class II, DP beta 1)

Down-regulated or lower (70):
ADRB2, ALDH5A1, APOD, AQP3, ARL4C, ASCL1, BHLHE40, BHLHE41, CAV1, CCL20, CDC25A, CEACAM5, CHD7, CHI3L1, CRABP2, CREB1, CXADR, CXCL8, DBI, DCN, DKK3, EGR2, EGR3, EIF4A1, ENC1,
ENOPH1, EPHA3, FABP7, FERMT1, FOSL1, FXYD3, GDF15, GOLGA8A, HBB, HCAR3, HOPX, IGFBP2, ISOC1, KLK10, KLK11, KRT17, LEF1, LIF, MAFF, MAGEA3, MAGEA4, MAN1A1, MOXD1, PEX11A, PHLDA1,
PHLDA2, PIK3R1, PKIA, PTGDS, RPL10, S100A8, SCML1, SFN, SLC5A6, SLCO1B3, SPAG4, SPRR1A, SPRR3, SRSF6, SRSF7, STEAP1, TF, TMEM158, TPSAB1, ZFP36L2
